Uridine_SNU-1
Homo sapiens, Harmonizome dataset Tahoe Therapeutics Tahoe 100M Perturbation Atlas

Uridine perturbation in SNU-1 cell line (Tahoe Therapeutics)

Set type: drug perturbation
Association: gene-drug perturbation associations by differential expression of gene following drug perturbation
Measurement: gene expression by RNA-seq

Increased expression (100):
TMSB4X, HSPA5, RPL3, ITGB1, KDM3A, HSPA8, ECT2, APP, DYNC1H1, PPP1R15A, EIF4A2, ZFAND3, CRIM1, CASC3, SET, HNRNPU, NAV2, PPP3CA, ELP2, AEBP2, RPS2, HMGB2, DDX3Y, RBPJ, CTNND1,
RAB18, SPTBN1, MSI2, SFTPA2, EIF4H, MYH9, YME1L1, ASCC3, EEF2, PUM2, IWS1, MYL6, RBM6, SPTAN1, STX18, RLF, CENPC, KAT6A, HDGF, TOP1, TPX2, ILRUN, RPS15A, CRY1, UBR5,
TERF2, BNIP3, AMBRA1, RRM2, ANKRD36, ELOVL5, CYTH3, SRRM1, GALNT5, H1-4, SCAF4, MPRIP, DNAJC3, ANKRD10, HNRNPH1, CAMTA1, CREBRF, MATR3, HNRNPR, PDCD6IP, SPAG5, KPNA1, FBL, OTUD7B, EIF3E,
NONO, TEAD1, ARGLU1, PCGF5, ZMYND11, ANLN, PPP2CB, CENPF, HERC4, RPL4, DYRK1A, CALM2, AHNAK, UBAP1, AMOTL2, SIL1, RAD23B, EIF3A, PDE7B, MIMS1, COMMD10, NUMA1, PSMD14, PACSIN2, SBDS

Decreased expression (100):
- GAPDH (glyceraldehyde-3-phosphate dehydrogenase)
- CITED2 (Cbp/p300 interacting transactivator with ED-rich tail 2)
- PTMA (prothymosin alpha)
- RBMS3 (RNA binding motif single stranded interacting protein 3)
- EGFR (epidermal growth factor receptor)
- PDE4D (phosphodiesterase 4D)
- RPS6 (ribosomal protein S6)
- ADAM10 (ADAM metallopeptidase domain 10)
- NBEA (neurobeachin)
- TJP1 (tight junction protein 1)
- TPT1 (tumor protein, translationally-controlled 1)
- EFNA5 (ephrin A5)
- EML4 (EMAP like 4)
- ERO1A (endoplasmic reticulum oxidoreductase 1 alpha)
- POTEF (POTE ankyrin domain family member F)
- ACTG1 (actin gamma 1)
- RBM39 (RNA binding motif protein 39)
- SLC38A2 (solute carrier family 38 member 2)
- RPL35A (ribosomal protein L35a)
- PDE4B (phosphodiesterase 4B)
- TXNRD1 (thioredoxin reductase 1)
- LDHA (lactate dehydrogenase A)
- IMMP2L (inner mitochondrial membrane peptidase subunit 2)
- RPLP1 (ribosomal protein lateral stalk subunit P1)
- S100A6 (S100 calcium binding protein A6)
- FOXP1 (forkhead box P1)
- SPATS2L (spermatogenesis associated serine rich 2 like)
- ARL4C (ARF like GTPase 4C)
- RPL12 (ribosomal protein L12)
- ANKRD12 (ankyrin repeat domain 12)
- ZBTB20 (zinc finger and BTB domain containing 20)
- PKM (pyruvate kinase M1/2)
- RPLP2 (ribosomal protein lateral stalk subunit P2)
- RPS19 (ribosomal protein S19)
- RHOA (ras homolog family member A)
- HSP90AA1 (heat shock protein 90 alpha family class A member 1)
- HSP90B1 (heat shock protein 90 beta family member 1)
- RPL34 (ribosomal protein L34)
- RPS23 (ribosomal protein S23)
- DDX17 (DEAD-box helicase 17)
- ZCCHC7 (zinc finger CCHC-type containing 7)
- SMYD3 (SET and MYND domain containing 3)
- PABPC1 (poly(A) binding protein cytoplasmic 1)
- MAP3K2 (mitogen-activated protein kinase kinase kinase 2)
- RPL31 (ribosomal protein L31)
- RPL26 (ribosomal protein L26)
- RPL9 (ribosomal protein L9)
- PHLDA1 (pleckstrin homology like domain family A member 1)
- RPS24 (ribosomal protein S24)
- RPS8 (ribosomal protein S8)
- SERPINB1 (serpin family B member 1)
- RPS13 (ribosomal protein S13)
- RPL11 (ribosomal protein L11)
- NF1 (neurofibromin 1)
- SOX6 (SRY-box transcription factor 6)
- PYGB (glycogen phosphorylase B)
- DPYD (dihydropyrimidine dehydrogenase)
- IBTK (inhibitor of Bruton tyrosine kinase)
- RTN4 (reticulon 4)
- MINDY2 (MINDY lysine 48 deubiquitinase 2)
- TAF1D (TATA-box binding protein associated factor, RNA polymerase I subunit D)
- RPS12 (ribosomal protein S12)
- RPL27A (ribosomal protein L27a)
- CDC42BPA (CDC42 binding protein kinase alpha)
- RPLP0 (ribosomal protein lateral stalk subunit P0)
- SCAF11 (SR-related CTD associated factor 11)
- GBE1 (1,4-alpha-glucan branching enzyme 1)
- BIRC6 (baculoviral IAP repeat containing 6)
- RBM25 (RNA binding motif protein 25)
- EXOC6B (exocyst complex component 6B)
- IARS1 (isoleucyl-tRNA synthetase 1)
- P4HB (prolyl 4-hydroxylase subunit beta)
- KHDRBS1 (KH RNA binding domain containing, signal transduction associated 1)
- RPL19 (ribosomal protein L19)
- PTEN (phosphatase and tensin homolog)
- RPL36A (ribosomal protein L36a)
- HMGA1 (high mobility group AT-hook 1)
- GLI2 (GLI family zinc finger 2)
- FHIT (fragile histidine triad diadenosine triphosphatase)
- INPP4B (inositol polyphosphate-4-phosphatase type II B)
- RPS27 (ribosomal protein S27)
- MGAT5 (alpha-1,6-mannosylglycoprotein 6-beta-N-acetylglucosaminyltransferase)
- PFN1 (profilin 1)
- KPNB1 (karyopherin subunit beta 1)
- AGAP1 (ArfGAP with GTPase domain, ankyrin repeat and PH domain 1)
- RAB7A (RAB7A, member RAS oncogene family)
- RPS25 (ribosomal protein S25)
- RPS11 (ribosomal protein S11)
- ZNF292 (zinc finger protein 292)
- ADNP (activity dependent neuroprotector homeobox)
- FLNB (filamin B)
- NBAS (NBAS subunit of NRZ tethering complex)
- PCM1 (pericentriolar material 1)
- SETD5 (SET domain containing 5)
- TMEM65 (transmembrane protein 65)
- PIWIL1 (piwi like RNA-mediated gene silencing 1)
- RPL13A (ribosomal protein L13a)
- ROCK1 (Rho associated coiled-coil containing protein kinase 1)
- RPL37A (ribosomal protein L37a)
- TMSB10 (thymosin beta 10)
